Gene list: CPC011 A549 24H-docetaxel-10.0
Species: Homo sapiens
Database: Enrichr library LINCS L1000 Chem Pert
Set type: genes differentially expressed after treatment with a drug or compound
Resource: https://clue.io/

Up-regulated or higher (77):
ACAA2, ADAM17, ADRB3, AGPAT1, AGRN, AKT3, ALOX5AP, APOE, ARID1A, ARL2BP, ASF1A, BMP3, BMP7, CCDC25, CCDC33, CCHCR1, CDC14B, CEP57, CNMD, COL19A1, COPZ1, CREB1, CSNK2A1, CYLD, CYSLTR2,
DDB2, DHRS2, DNAI2, DNASE1L1, DYRK1B, ENDOU, FRMPD4, FXYD7, GRM5, HLTF, HMOX1, IFNGR1, IFT22, IL21R, ILF2, KBTBD2, KCNJ9, KDM6A, LHX1, LMO4, LPCAT4, LSM14A, MARS1, MEAK7, NOL3,
NPAS2, NRF1, NTS, NUP214, NUP93, NUP98, OGT, P4HA2, PMEPA1, POLR1HASP, QKI, RAB11B, RASGRF1, SH3BP5, TAF4, TCF3, TPI1, ZNF839, ZNF84, ZNF93, ZNHIT1, ZNRF4, ZP2, ZPBP, ZRSR2,
ZSCAN12, ZZEF1

Down-regulated or lower (57):
CALU, ZWINT, PLEKHH3, GNG5, APEX1, EXOC7, DUSP3, CCKBR, TRAM2, IGFBP6, EPHA3, C2orf72, LSR, COX7C, POU3F2, BCAT1, ATN1, ZXDB, PROS1, GREM2, ADAMTS7, AGL, ADGRE5, RSU1, ZSWIM1,
LY75, LAGE3, ATP6V1D, MYL9, EMX1, FOLH1, ASCL1, PTPRC, ZNF468, ETAA1, CPA2, CCDC92, APEH, CHN1, ALG8, ZSCAN5A, EPB41L1, ERG, EFR3B, ARTN, CRIPT, FMO2, HHLA1, MRM2, IDH3G,
ITIH3, JMJD6, ZWILCH, CES3, CBLL1, ACTB, ZXDC
